# CPC006 SW948 6H-chr 2797-80.0

Organism: Homo sapiens
Source: Enrichr library LINCS L1000 Chem Pert
Set type: genes differentially expressed after treatment with a drug or compound
Resource: https://clue.io/

Up-regulated or higher (78):
AASS, ACTL7A, ADD3, ADH5, APBA1, ATP6V0A1, ATP6V0E1, BCR, BMP3, CACNB2, CBLL1, CCP110, CDHR1, COCH, COL4A3, CUL9, CYCS, CYP3A43, DIMT1, DYNC1LI2, ECH1, EDA, ERLIN1, FLJ42627, FOXRED2,
GOLT1B, GUF1, HTR5A, HUNK, ICAM2, IDH3A, IGFALS, ING1, INPP5D, ITIH4, KBTBD11, KCNMA1, KDM4A, KDM5B, KIF15, KIF18B, KIF22, KIR2DS3, KLK13, MCOLN1, MVB12B, NEU2, NFIB, NFKBIB, NPR2,
NPY, NR0B1, NR0B2, NSUN6, P2RY14, P2RY2, PATJ, PDE6G, PLPBP, POLB, PPFIBP2, PPIA, PPWD1, PRKCI, PTK2B, PTPRJ, RBCK1, RFC5, RGS9, RRAGA, RTN3, SNCA, SNX7, TCP11L1, TRIM13,
USP7, WASHC3, ZRSR2

Down-regulated or lower (51):
- XBP1 (X-box binding protein 1)
- AKR1C1 (aldo-keto reductase family 1 member C1)
- SMARCA4 (SWI/SNF related BAF chromatin remodeling complex subunit ATPase 4)
- DHDDS (dehydrodolichyl diphosphate synthase subunit)
- SLC25A16 (solute carrier family 25 member 16)
- AAK1 (AP2 associated kinase 1)
- MACF1 (microtubule actin crosslinking factor 1)
- SPAG7 (sperm associated antigen 7)
- ERBB3 (erb-b2 receptor tyrosine kinase 3)
- EHMT1 (euchromatic histone lysine methyltransferase 1)
- ATXN7L1 (ataxin 7 like 1)
- CLN5 (CLN5 lysosomal BMP synthase)
- GATA2 (GATA binding protein 2)
- AOAH (acyloxyacyl hydrolase)
- GOLPH3L (golgi phosphoprotein 3 like)
- CCL18 (C-C motif chemokine ligand 18)
- AP3S2 (adaptor related protein complex 3 subunit sigma 2)
- DLGAP1 (DLG associated protein 1)
- GYPA (glycophorin A (MNS blood group))
- ACTG1 (actin gamma 1)
- ATP6V1D (ATPase H+ transporting V1 subunit D)
- EED (embryonic ectoderm development)
- POP4 (POP4 ribonuclease P/MRP subunit)
- BAIAP3 (BAI1 associated protein 3)
- BEX4 (brain expressed X-linked 4)
- NALF2 (NALCN channel auxiliary factor 2)
- ESRRA (estrogen related receptor alpha)
- SLC25A5 (solute carrier family 25 member 5)
- COG7 (component of oligomeric golgi complex 7)
- CCL5 (C-C motif chemokine ligand 5)
- CACNB1 (calcium voltage-gated channel auxiliary subunit beta 1)
- EPRS1 (glutamyl-prolyl-tRNA synthetase 1)
- CPNE6 (copine 6)
- COL6A1 (collagen type VI alpha 1 chain)
- BTBD7 (BTB domain containing 7)
- ZNF862 (zinc finger protein 862)
- GABRA4 (gamma-aminobutyric acid type A receptor subunit alpha4)
- ANGPT2 (angiopoietin 2)
- AK2 (adenylate kinase 2)
- BCAT1 (branched chain amino acid transaminase 1)
- ADM (adrenomedullin)
- ZNF91 (zinc finger protein 91)
- ATG3 (autophagy related 3)
- ATN1 (atrophin 1)
- ACAP1 (ArfGAP with coiled-coil, ankyrin repeat and PH domains 1)
- C2 (complement C2)
- COL8A1 (collagen type VIII alpha 1 chain)
- CLN3 (CLN3 lysosomal/endosomal transmembrane protein, battenin)
- DNAJB4 (DnaJ heat shock protein family (Hsp40) member B4)
- ADGRB3 (adhesion G protein-coupled receptor B3)
- AOX1 (aldehyde oxidase 1)
